Gene list: 6hr rotenone
Species: Rattus norvegicus
Database: Enrichr library TG GATES 2020
Set type: genes differentially expressed in rat or human cells and tissues after a compound
Resource: https://toxico.nibiohn.go.jp/english/

Genes (110):
- Rtp3 (receptor (chemosensory) transporter protein 3)
- Psmg3 (proteasome assembly chaperone 3)
- Tnfaip3 (TNF alpha induced protein 3)
- Fbxl17l1 (F-box and leucine-rich repeat protein 17 like 1)
- Efna5 (ephrin A5)
- Klhl42 (kelch-like family, member 42)
- Clmb (calcimembrin)
- Creg1 (cellular repressor of E1A-stimulated genes 1)
- Alas1 (5'-aminolevulinate synthase 1)
- Tsc22d3 (TSC22 domain family, member 3)
- Cyp26b1 (cytochrome P450, family 26, subfamily b, polypeptide 1)
- Tsc22d1 (TSC22 domain family, member 1)
- Rbm15 (RNA binding motif protein 15)
- Mapk9 (mitogen-activated protein kinase 9)
- Gclc (glutamate-cysteine ligase, catalytic subunit)
- Pno1 (partner of NOB1 homolog)
- Fabp5 (fatty acid binding protein 5)
- Tsku (tsukushi, small leucine rich proteoglycan)
- Abcc9 (ATP binding cassette subfamily C member 9)
- Arhgef3 (Rho guanine nucleotide exchange factor 3)
- Onecut1 (one cut homeobox 1)
- Osgin1 (oxidative stress induced growth inhibitor 1)
- Inhbb (inhibin subunit beta B)
- LOC102549203 (uncharacterized LOC102549203)
- Nr0b2 (nuclear receptor subfamily 0, group B, member 2)
- C2h4orf46 (similar to human chromosome 4 open reading frame 46)
- Slco1a4 (solute carrier organic anion transporter family, member 1a4)
- Ifit3 (interferon-induced protein with tetratricopeptide repeats 3)
- Zfp354a (zinc finger protein 354A)
- LOC102553917
- Samd9l2 (sterile alpha motif domain containing 9 like 2)
- Cish (cytokine inducible SH2-containing protein)
- Tef (TEF transcription factor, PAR bZIP family member)
- Enc1 (ectodermal-neural cortex 1)
- Cks2 (CDC28 protein kinase regulatory subunit 2)
- Extl1 (exostosin-like glycosyltransferase 1)
- Hacl1 (2-hydroxyacyl-CoA lyase 1)
- Rin2 (Ras and Rab interactor 2)
- Pdk4 (pyruvate dehydrogenase kinase 4)
- Ssx2ip (SSX family member 2 interacting protein)
- Esrrg (estrogen-related receptor gamma)
- Cystm1 (cysteine-rich transmembrane module containing 1)
- Cpne8 (copine 8)
- Hes6 (hes family bHLH transcription factor 6)
- Tgfb3 (transforming growth factor, beta 3)
- Prelid2 (PRELI domain containing 2)
- Ccnb1 (cyclin B1)
- Gpnmb (glycoprotein nmb)
- Efna1 (ephrin A1)
- Parp14 (poly (ADP-ribose) polymerase family, member 14)
- Tiprl (TOR signaling pathway regulator)
- LOC102549726 (uncharacterized LOC102549726)
- Klf15 (KLF transcription factor 15)
- Wtap (WT1 associated protein)
- Flcn (folliculin)
- Ildr2 (immunoglobulin-like domain containing receptor 2)
- Xiap (X-linked inhibitor of apoptosis)
- Pdia5 (protein disulfide isomerase family A, member 5)
- Tmem86a (transmembrane protein 86A)
- Homer1 (homer scaffold protein 1)
- Net1 (neuroepithelial cell transforming 1)
- Mpeg1 (macrophage expressed 1)
- Pkdcc (protein kinase domain containing, cytoplasmic)
- Irf2bp2 (interferon regulatory factor 2 binding protein 2)
- Midn (midnolin)
- Fgf1 (fibroblast growth factor 1)
- Hamp (hepcidin antimicrobial peptide)
- Acyp1 (acylphosphatase 1)
- Wsb1 (WD repeat and SOCS box-containing 1)
- Baiap2l1 (BAR/IMD domain containing adaptor protein 2 like 1)
- Rgs3 (regulator of G-protein signaling 3)
- Tagln (transgelin)
- Ccr5 (C-C motif chemokine receptor 5)
- Ccnd1 (cyclin D1)
- Timp3 (TIMP metallopeptidase inhibitor 3)
- Hmox1 (heme oxygenase 1)
- Ccn2 (cellular communication network factor 2)
- Paip1 (poly(A) binding protein interacting protein 1)
- Adh4 (alcohol dehydrogenase 4 (class II), pi polypeptide)
- Tent5c (terminal nucleotidyltransferase 5C)
- Rasgef1b (RasGEF domain family, member 1B)
- Igtp (interferon gamma induced GTPase)
- Plin3 (perilipin 3)
- Blm (BLM RecQ like helicase)
- Pou2f1 (POU class 2 homeobox 1)
- Lepr (leptin receptor)
- Tat (tyrosine aminotransferase)
- Noct (nocturnin)
- Fhip2a (FHF complex subunit HOOK interacting protein 2A)
- Dgkd (diacylglycerol kinase, delta)
- Ldaf1 (lipid droplet assembly factor 1)
- St8sia1 (ST8 alpha-N-acetyl-neuraminide alpha-2,8-sialyltransferase 1)
- Rnf152 (ring finger protein 152)
- Kdr (kinase insert domain receptor)
- Slc25a32 (solute carrier family 25 member 32)
- Ccn1 (cellular communication network factor 1)
- Npas2 (neuronal PAS domain protein 2)
- Rnf39 (ring finger protein 39)
- Arl16 (ARF like GTPase 16)
- Resp18 (regulated endocrine-specific protein 18)
- Rab30 (RAB30, member RAS oncogene family)
- Acox2 (acyl-CoA oxidase 2)
- Mapkapk3 (MAPK activated protein kinase 3)
- Actc1 (actin, alpha, cardiac muscle 1)
- Nmnat3 (nicotinamide nucleotide adenylyltransferase 3)
- Ddit4 (DNA-damage-inducible transcript 4)
- Slc34a2 (solute carrier family 34 member 2)
- Herpud1 (homocysteine inducible ER protein with ubiquitin like domain 1)
- Pmepa1 (prostate transmembrane protein, androgen induced 1)
- Usp2 (ubiquitin specific peptidase 2)
